CRCGN017_MCF10A.TP53.M_24H:N10
Homo sapiens, Harmonizome dataset Carcinogenome Chemical Perturbation Carcinogenicity Signatures

griseofulvin 100.55 um perturbation at 24 h in MCF10A.TP53.M (Carcinogenome)

Set type: small molecule perturbation
Association: gene-small molecule perturbation associations by differential expression of gene following small molecule perturbation
Measurement: gene expression by L1000 assay

Increased expression (94):
- CXCL2 (C-X-C motif chemokine ligand 2)
- RELB (RELB proto-oncogene, NF-kB subunit)
- H2BC12 (H2B clustered histone 12)
- OXSR1 (oxidative stress responsive kinase 1)
- WFS1 (wolframin ER transmembrane glycoprotein)
- H2BC9 (H2B clustered histone 9)
- PTGS2 (prostaglandin-endoperoxide synthase 2)
- CEMIP2 (cell migration inducing hyaluronidase 2)
- TNIP1 (TNFAIP3 interacting protein 1)
- VGLL4 (vestigial like family member 4)
- CXCL3 (C-X-C motif chemokine ligand 3)
- H2AC6 (H2A clustered histone 6)
- UBQLN2 (ubiquilin 2)
- ELAC2 (elaC ribonuclease Z 2)
- TXNL4B (thioredoxin like 4B)
- PTPN1 (protein tyrosine phosphatase non-receptor type 1)
- DDX10 (DEAD-box helicase 10)
- TOMM34 (translocase of outer mitochondrial membrane 34)
- ALAS1 (5'-aminolevulinate synthase 1)
- SQOR (sulfide quinone oxidoreductase)
- BYSL (bystin like)
- IER3 (immediate early response 3)
- GNL2 (G protein nucleolar 2)
- FAT1 (FAT atypical cadherin 1)
- TIAM1 (TIAM Rac1 associated GEF 1)
- UBIAD1 (UbiA prenyltransferase domain containing 1)
- H1-2 (H1.2 linker histone, cluster member)
- POLR1G (RNA polymerase I subunit G)
- AATF (apoptosis antagonizing transcription factor)
- SQSTM1 (sequestosome 1)
- STXBP1 (syntaxin binding protein 1)
- C5AR1 (complement C5a receptor 1)
- TERF2IP (TERF2 interacting protein)
- TXLNA (taxilin alpha)
- OXTR (oxytocin receptor)
- EBNA1BP2 (EBNA1 binding protein 2)
- MYBBP1A (MYB binding protein 1a)
- GABPB1 (GA binding protein transcription factor subunit beta 1)
- H2BC4 (H2B clustered histone 4)
- COA7 (cytochrome c oxidase assembly factor 7)
- DNTTIP2 (deoxynucleotidyltransferase terminal interacting protein 2)
- ETS1 (ETS proto-oncogene 1, transcription factor)
- SLC2A6 (solute carrier family 2 member 6)
- TNFRSF11A (TNF receptor superfamily member 11a)
- TXNRD1 (thioredoxin reductase 1)
- STK10 (serine/threonine kinase 10)
- ZFP69B (ZFP69 zinc finger protein B)
- PMP22 (peripheral myelin protein 22)
- RFTN1 (raftlin, lipid raft linker 1)
- OTUB2 (OTU deubiquitinase, ubiquitin aldehyde binding 2)
- FTSJ3 (FtsJ RNA 2'-O-methyltransferase 3)
- USP36 (ubiquitin specific peptidase 36)
- GDI1 (GDP dissociation inhibitor 1)
- C3AR1 (complement C3a receptor 1)
- IRGQ (immunity related GTPase Q)
- CHST15 (carbohydrate sulfotransferase 15)
- SCCPDH (saccharopine dehydrogenase (putative))
- KLC3 (kinesin light chain 3)
- PWP2 (PWP2 small subunit processome component)
- TIMP2 (TIMP metallopeptidase inhibitor 2)
- CSF2 (colony stimulating factor 2)
- SLC39A14 (solute carrier family 39 member 14)
- YARS1 (tyrosyl-tRNA synthetase 1)
- P2RX3 (purinergic receptor P2X 3)
- TLR4 (toll like receptor 4)
- ATP6V0B (ATPase H+ transporting V0 subunit b)
- SH3BP5 (SH3 domain binding protein 5)
- SMIM40 (small integral membrane protein 40)
- CSF3 (colony stimulating factor 3)
- NFKBIB (NFKB inhibitor beta)
- GPRC5D (G protein-coupled receptor class C group 5 member D)
- TLR8 (toll like receptor 8)
- NOP16 (NOP16 nucleolar protein)
- ZHX2 (zinc fingers and homeoboxes 2)
- AQP9 (aquaporin 9)
- NFKB1 (nuclear factor kappa B subunit 1)
- DDX19A (DEAD-box helicase 19A)
- MX1 (MX dynamin like GTPase 1)
- RBM28 (RNA binding motif protein 28)
- CCL20 (C-C motif chemokine ligand 20)
- HBEGF (heparin binding EGF like growth factor)
- GATAD2A (GATA zinc finger domain containing 2A)
- IL15RA (interleukin 15 receptor subunit alpha)
- LIPG (lipase G, endothelial type)
- PLAUR (plasminogen activator, urokinase receptor)
- IL3 (interleukin 3)
- TEX10 (testis expressed 10)
- DDX24 (DEAD-box helicase 24)
- CHST7 (carbohydrate sulfotransferase 7)
- IL1B (interleukin 1 beta)
- EIF3CL (eukaryotic translation initiation factor 3 subunit C like)
- C4BPA (complement component 4 binding protein alpha)
- STX4 (syntaxin 4)
- CLPTM1 (CLPTM1 regulator of GABA type A receptor forward trafficking)

Decreased expression (145):
NLRP4, HOXA5, GALE, ANKRD10, SLC25A46, FIS1, DERA, DNM1L, HMG20B, RPA3, CDK1, CRTAP, LDHD, DHRS7, MRPS16, PSME1, ST6GALNAC2, HSD17B11, SCYL3, SESN1, COG4, NUSAP1, PGM1, UQCR10, UBE2C,
PRKAG1, HADH, ACTR6, TXNDC9, APOBEC3C, ANKRA2, KHDC4, CETN3, OXCT1, NIT2, SLC30A9, DECR1, EAPP, MLLT11, NR2F6, WASHC3, AP5M1, DDB2, THYN1, MDH1, VPS45, HAUS4, KRCC1, SUOX, TIA1,
STMN1, NIPSNAP1, OXLD1, C1QBP, CIRBP, DHTKD1, CRYL1, FKBP3, ZMYM2, SPAG7, GALNT12, RPL39L, BBS10, COG2, METTL18, LETMD1, COQ6, ITGAE, COXFA4, NDUFA8, ZFAND1, APOO, CDC25B, IARS2, EXOC1,
KLHDC2, SLC37A4, ITGA7, SNRPG, R3HDM2, CKAP2, ATP5MC3, COX5B, CCDC90B, PSRC1, MCTS1, MNAT1, OCEL1, NIPSNAP2, DNAJC15, TMEM168, NISCH, CCNB2, BLOC1S1, MSRB1, PRPF39, NUP37, YARS2, KANSL1, CCT6B,
TIMM9, MRPS14, ATP5PF, NNT, AKR7A2, RWDD2A, BOLA1, ADI1, MED21, ZNF518A, CTNNAL1, VPS35, S100B, DLGAP5, IMPA2, RNF146, ZDHHC6, DENND2D, BET1, TRAF5, HADHB, CS, IDH1, COX7B, UNC50,
DET1, POT1, TP53, COPZ1, ZNF189, PPIC, ATRAID, ATP5PO, COMMD10, ITGB3BP, ERI2, TOP2A, PILRB, GATD3, DDIT4, DPP8, TBC1D3G, CD58, DUS4L, RCOR3
